Masitinib
Homo sapiens, Enrichr library LINCS L1000 Chem Pert Consensus Sigs

Set type: genes differentially expressed after treatment with a drug or compound
Resource: https://maayanlab.cloud/sigcom-lincs/#/Download

Up-regulated or higher (246):
ACACA, ACAT2, ACLY, ACO1, ACOX2, ACP5, ACSBG1, ACSL1, ACSL3, ADO, AGT, AK4, AKAP12, ALDH8A1, ALDOC, ALOX15B, AMACR, ANK2, ANXA6, AQP9, ASAH1, ATP2A2, ATXN1, AUTS2, AVL9,
BASP1, BBOX1, BCHE, BHLHE40, BHLHE41, C7, CALB1, CAPN3, CCL19, CCND2, CCNF, CD79A, CD9, CDK14, CDK5R1, CHN2, CHP1, CNIH3, CRH, CRYBG1, CST7, CSTA, CSTB, CUX2, CXCL14,
CYB5A, CYP1B1, CYP4F3, CYP51A1, DACH1, DBF4, DBI, DCLK1, DHCR24, DHCR7, DOK5, DPYSL2, DPYSL3, DUSP4, DUSP6, EBP, EDEM1, EIF4E, ELOVL5, ELOVL6, ENC1, ENO2, EPHB2, EREG, ERG28,
FABP7, FADS1, FADS2, FAP, FAR2, FASN, FBXW2, FDFT1, FDPS, FGFBP1, FOSL1, FZD4, G0S2, GALNT1, GALNT11, GALNT14, GGCT, GINS1, GNPDA1, GPNMB, GSTA4, GUCY1B1, HEATR1, HERPUD1, HES1,
HMGA2, HMGB3, HMGCR, HMGCS1, HOMER3, HOPX, HS3ST2, HSD11B1, HSD17B12, HSD17B6, HSD17B7, IDH1, IDI1, IFRD2, IKZF1, INHBA, INPP4B, INSIG1, INTS6, IRAK1, KBTBD11, KCNJ16, KCNN2, KDM5D, KLHL23,
KLK6, LDB2, LDLR, LEF1, LIPG, LONP2, LPIN1, LPXN, LRIF1, LRP8, LRRC17, LSS, MAFB, MCM6, ME1, MFSD12, MGAT2, MLC1, MREG, MS4A1, MSMO1, MVD, MVK, NAA15, NAMPT,
NAV3, NEBL, NETO2, NFIB, NLK, NPC2, NPY, NREP, NRN1, NSDHL, NUCKS1, NUP58, PAK1IP1, PANK3, PBX3, PCCA, PCP4, PHGDH, PIPOX, PNMA2, PNPLA3, POLE2, POU2AF1, PPARG, PROX1,
PRUNE2, PSD3, PTPRD, PYCR1, QDPR, QPCT, QPRT, RAI14, RDH11, RFTN1, RGS17, RGS4, RPS4Y1, RRAGD, S100A2, SACS, SATB2, SC5D, SCD, SCEL, SCG5, SERPINB2, SKP2, SLC16A6, SLC1A3,
SLC27A2, SLC29A2, SLC2A6, SLC31A1, SLC7A8, SLCO4C1, SOBP, SORD, SPARC, SPATS2L, SPRY2, SQLE, SRD5A1, SREBF2, SRPX, ST3GAL5, STEAP1, TAF9, TARP, TCF4, TDO2, TENM4, THBS2, THY1, TM7SF2,
TMEM176A, TMEM176B, TMEM267, TMEM97, TNC, TRAPPC3, TRIB2, TSEN2, TSPAN5, TYRP1, UGCG, VCAM1, VCAN, VEGFA, VSNL1, WASL, WT1, ZBED2, ZBTB18, ZNF22, ZNF43

Down-regulated or lower (246):
SERPINA3, CASP9, CXCL2, COL21A1, MX2, STAT1, COL9A3, LTBP4, CXADR, KRT8, ATF3, DLX5, NME3, CA2, ARG2, GABRP, VAMP8, MBOAT7, IFI6, TGFB1, SPINK1, MDK, FLNA, RGCC, PITX1,
CITED2, BTBD3, NHERF1, HLA-F, JCHAIN, DEPP1, PTTG1IP, VNN1, RBBP7, PTP4A1, ALDH1A1, CLCA1, SELENBP1, MT1M, IFI44, CASP10, MTUS1, DMD, IFI27, GOLGB1, NCSTN, ABHD4, ACSL5, KRT17, CD96,
VTCN1, LTBP3, P2RY14, ECI1, PLAC8, GALNT10, CDKN2C, ESR1, SERPINA5, ATP9A, ID3, CCN2, FCGBP, HLA-B, GSTM3, TXNIP, ISG20, IRF9, DHX40, GSN, CLU, TMEM59, TPM2, FOXF2, CADM1,
LITAF, ISYNA1, GIMAP6, CANT1, BRD8, ID1, GALC, COBL, CAV1, LXN, EFEMP1, LAPTM4B, FDXR, PSG5, LBH, POLD4, MSX1, LGALS3BP, HPSE, TP53I3, IDO1, PLPP2, SERPING1, CTSE, RSAD2,
TNFSF10, MYRF, ISG15, HMGN3, MYOF, HERC5, RTP4, SELENOP, SP110, SOX17, MX1, GOLM1, PTCH1, IL18, DNAJB2, DSP, BEX3, MAN2A1, PLAAT4, HOXB7, WWP2, C3, HLA-E, CDH19, TSPAN13,
PROM1, FABP4, SAMHD1, COL4A5, CRYAB, EEF1A2, SPINT2, ADIRF, FAM53C, HBB, RPS27L, EFHC1, HLA-C, PDGFC, IGFBP6, GCNT3, PLEKHB1, PBXIP1, EGR1, TRIM22, DHRS7, BST2, PLOD1, GNAI2, NR4A2,
JUP, CXCL10, MAGEA3, TENT5A, SAMD9, OSR2, PERP, CSRP1, PYCARD, EDN3, EPCAM, MAGEA6, ACADVL, SELENOW, OGFOD3, HERC6, WFDC2, GRIA2, GCC2, DDX60, CALCOCO2, AXL, TAX1BP3, MOCOS, ADAMDEC1,
STX18, IFT20, ANXA1, GBP2, BTG3, SCGB1D2, GBP1, CNN1, TOB1, SERPINB1, PFDN4, CD40, GIMAP4, RGS10, OASL, KRT19, CD55, ITM2C, DRC9, IFI35, KIF2C, KRT23, PAM, SRGN, ACTB,
IL1R2, CCN1, ADGRG6, WIF1, SDC4, ITGA6, DMBT1, LIMS1, CLEC2B, FOSB, SP140L, SCGB2A1, MET, ACKR3, TGFBR2, SP100, PDLIM1, AIM2, IFI44L, S100A10, NBR1, LGALS4, CFD, HSPB8, IFIT3,
IFIT1, CLTB, RTN2, OLFM4, KRT18, EFNA1, DLK1, FOLR1, THAP11, ADAM28, AKR1C3, PARP12, SLPI, TRANK1, ARNT2, MT1F, NIT1, NEDD9, FBXO2, ELL2, PLLP
